Set: RP11-422J8.1-ASO_G0233621_05-DEGs
Species: Homo sapiens
Database: Enrichr library FANTOM6 lncRNA KD DEGs
Set type: genes differentially expressed after knockdown, knockout, mutation or overexpression of the named gene
Resource: https://fantom.gsc.riken.jp/6/

Up-regulated or higher (176):
ABCA1, ABI3BP, ACE, ADGRG1, AHNAK2, ANKRD29, ANPEP, ANXA4, BAX, BBC3, BCL2L1, BEX4, BMP2, BTG2, C1QTNF1, CA12, CABLES1, CCN3, CCNG1, CD82, CDIP1, CDKN1A, CEBPB, CEND1, CES2,
CIDECP1, CLU, CMBL, CTSH, CTSK, CYFIP2, CYGB, DBNDD1, DDR1, DGKA, DHRS7, DLK2, DNAI3, DPP4-DT, DRAM1, EDA2R, EFNB1, ELFN2, ENPP2, EPB41L1, FAM162A, FAM43A, FAS, FBLN1, FBXO22,
FBXO32, FBXO44, FDXR, FN3K, FOXF1, FOXQ1, FST, FTL, GABARAP, GAL3ST4, GASK1B, GASK1B-AS1, GDF15, GDF5, GLRX, GPNMB, GRP, HAGHL, HDHD3, HS1BP3, HSD17B14, HSD3B7, IGDCC4, IGFBP2, IL4R,
IP6K3, ISCU, ITPKC, JAG1, KCNQ3, L1CAM, LNCTAM34A, LOC105378663, LOXL4, LPAR3, LRATD1, LRRC32, LRRN4CL, MAFF, MAP4K3-DT, MCC, MDM2, MICOS10-NBL1, MIMS2, MIR3189, MIR34AHG, MSX1, MTUS1, NADSYN1, NAPRT,
NPTX1, NUDT14, NYNRIN, OAF, ORAI3, PAMR1, PAPPA, PARD6G, PGPEP1, PHETA1, PHLDA3, PLEKHF1, PLK3, PLTP, PLXNB1, PNRC1, POU2F2, PPP1R15A, PRXL2A, PTCHD4, PTPRU, QPCT, QPRT, RAB27B, RAB3IL1,
RASD1, REEP2, RGCC, RND3, RNF227, RPS27L, SACK1G, SACK1H, SAMD12, SERPINE2, SESN1, SFXN3, SLC6A15, SLC7A8, SMIM3, SMOX, SPATA18, SPATA20, SPON2, STT3A-AS1, SUGCT, SYT11, TAMALIN, TCEA3, TCF21,
TDRP, THSD1, TIGAR, TMEM150A, TMEM35A, TNFRSF10B, TNFRSF10C, TNFRSF21, TOB1, TP53INP1, TPP1, TPRG1L, TRAF4, TRIAP1, TRIB1, TRIB3, TSKU, TSPAN10, VWA5A, WASHC2FP, WDR81, XPC, YPEL2, ZMAT3, ZNF385A,
ZNF667

Down-regulated or lower (453):
ACACB ACD ADAMTS4 AGFG2 ALG10 ALMS1 ANAPC5 ANKRD44 ANLN APOBEC3B ARHGAP19 ARHGAP19-SLIT1 ARHGEF39 ARL13B ARL6IP6 ASF1B ASPM ATAD2 ATAD5 ATL2 AUNIP AURKA AURKB BARD1 BCL2L12
BEND3 BIRC5 BLM BLMH BOLA1 BORA BRCA1 BRCA2 BRIP1 BRME1 BTN2A1 BUB1 BUB1B BUD13 C10orf143 C16orf95 C18orf54 C19orf48P C21orf58 C4orf46 C5 C5orf34 C9orf40 CBX5 CCDC134
CCDC138 CCDC15 CCDC150 CCDC171 CCDC18 CCDC77 CCNA2 CCNB2 CCNE2 CCNF CDC20 CDC25A CDC25C CDC45 CDC5L CDC6 CDC7 CDCA2 CDCA3 CDCA5 CDCA8 CDK1 CDK2 CDKN2B-AS1 CDKN2C
CDT1 CENPE CENPF CENPI CENPL CENPM CENPN CENPO CENPQ CENPU CEP128 CEP152 CEP192 CEP295 CEP55 CEP72 CEP85 CEP97 CHAF1A CHAF1B CHEK1 CHTF18 CIP2A CKAP2 CKAP2L
CKS1B CKS2 CLN6 CLSPN CMAHP CNTLN COP1 CPAP CPSF3 CSE1L CXCL8 DBF4 DBF4B DCLRE1A DCLRE1B DDIAS DDX11 DDX11-AS1 DDX60 DEK DEPDC1 DEPDC1B DHFR DLEU2 DLGAP5
DMC1 DNA2 DNAJB4 DNAJC9 DONSON DSCC1 DSN1 DTL DUT E2F1 E2F2 E2F8 EBP ECT2 EFCAB11 ERCC6L ERI1 ESCO2 ESPL1 EXO1 EXO5 EXOSC2 EXOSC9 EZH2 FAM111A
FAM111B FANCB FANCD2 FANCG FANCI FANCL FANCM FAT4 FBXO4 FBXO5 FEN1 FIGNL1 FIRRM FUBP1 G2E3 GINS1 GINS2 GINS3 GINS4 GLYATL2 GMNN GPSM2 GSTCD GTPBP4 GTSE1
H1-2 H1-3 H1-5 H2AC11 H2AC13 H2AC20 H2AC21 H2AC25 H2AC6 H2AC7 H2BC11 H2BC12 H2BC12L H2BC13 H2BC15 H2BC18 H2BC21 H2BC4 H2BC5 H2BP1 H3C12 H3C15 H3C4 H4C11 H4C16
H4C3 H4C8 HAT1 HAUS1 HAUS3 HAUS5 HAUS6 HAUS8 HELLS HJURP HMGB2 HMMR HNRNPDL HROB HSPD1 IKBKB IKZF5 IMMP1L INSYN2B IQGAP3 KAZALD1 KIF11 KIF14 KIF15 KIF18A
KIF18B KIF20A KIF20B KIF22 KIF23 KIF24 KIF2C KIF4A KIF4B KIFC1 KNL1 KNSTRN KNTC1 KPNA2 L2HGDH LIAS LIG1 LIN52 LIN9 LINC01775 LITATS1 LOC100288637 LOC124904154 LOC93622 MAD2L1
MASTL MCM10 MCM2 MCM3 MCM4 MCM5 MCM6 MCM7 MCM8 MDC1 MDM4 MELK MGME1 MIR3143 MIR4479 MIS12 MIS18A MMS22L MND1 MRE11 MRPL33 MSH2 MSH6 MTBP MTFR2
MXD3 MZT1 NASP NCAPD2 NCAPD3 NCAPG NCAPG2 NCAPH NCAPH2 NDC1 NDC80 NEIL3 NEK2 NEMP1 NEMP2 NEURL1B NSUN6 NTAQ1 NUBPL NUF2 NUP107 NUP155 NUP205 NUP35 NUP43
NUSAP1 OIP5 ORC1 ORC6 PAQR4 PARP2 PARPBP PASK PBK PCLAF PCNA PHF19 PIMREG PKMYT1 PLK1 PLK4 POLA2 POLE POLE2 POLQ POLR3K PPIH PRC1 PRIM1 PRIMPOL
PRORP PRR11 PSMC3IP PSRC1 RACGAP1 RAD18 RAD51 RAD51AP1 RAD54B REXO5 RFC2 RFC3 RFC4 RFC5 RFWD3 RIBC2 RIF1 RMI2 RNASEH2A RNU4-1 RNU5F-1 RNU6-2 RNU7-1 RNVU1-15 RNVU1-22
RNVU1-6 RPA2 RPA3 RPL21 RPL21P28 RPL21P75 RPL22L1 RPL39L RRM2 RTKN2 RTTN RUFY3 S100P SACK1D SAPCD2 SFXN2 SGO1 SGO2 SHCBP1 SKA1 SKA3 SLC43A3 SLF1 SMC2 SMC4
SNHG12 SP4 SPAG5 SPC24 SPC25 SPDL1 SPIN4 STIL STMN1 STRIP2 SUV39H1 SUV39H2 SYTL4 TACC3 TCF19 TEDC1 TEDC2 TEX30 THAP10 TICRR TIMELESS TIPIN TLNRD1 TMEM116 TMPO
TMPO-AS1 TOE1 TONSL TOP2A TOPBP1 TPX2 TRAF2 TRAIP TRIM56 TRIM59 TRIM59-IFT80 TRIO TRIP13 TROAP TTF2 TUBA1C TUBB UBE2C UBE2T UBR7 USP1 VRK1 WDHD1 WDR62 WDR76
WDR89 WRAP53 XNDC1N XRCC2 XRCC3 ZGRF1 ZIK1 ZNF100 ZNF107 ZNF367 ZNF43 ZNF486 ZNF519 ZNF530 ZNF680 ZNF69 ZNF695 ZNF714 ZNF724 ZNF726 ZNF730 ZNF736 ZNF738 ZNF85 ZNF90
ZNF93 ZWILCH ZWINT
